# Papillary Carcinoma of the Thyroid C0238463 human GSE3467 sample 397

Organism: Homo sapiens
Source: Enrichr library Disease Perturbations from GEO
Set type: genes differentially expressed in disease samples or models against controls
Resource: http://www.ncbi.nlm.nih.gov/geo/

Up-regulated or higher (399):
ICAM5, GOLT1A, SLPI, MYL2, TACSTD2, CPA3, MMP9, FCER1G, TMEM79, STING1, PRSS23, CHI3L1, MYH6, ADAMTS1, TENM1, HPN, NGEF, CENPK, LEMD1, TMEM176A, C12orf75, MXRA5, SDK1, CHN1, MLLT11,
CRLF1, GNLY, TMEM98, MYH2, MRC1, HCK, RAMP1, CXCL2, SCGB3A1, ACKR1, CCN5, ADTRP, THBS4, TCIM, TRDV3, PYCARD, ADORA1, DHRS3, OLR1, SFRP2, G0S2, CKS2, ECM1, DDB2, FAXC,
HLA-DMA, SELP, PFKFB3, CXCL8, COL6A3, PCSK2, PLAUR, BASP1, COL10A1, CORO1A, CYP1B1, MYL11, ETHE1, C1QA, UBE2QL1, VCAN, FRMD5, PHYHIP, ICAM1, GLT1D1, FLNA, LGALS1, CTHRC1, FRMD3, TRIM22,
CTSH, S100A9, BCAT1, FOXQ1, SFRP4, SYTL1, RAB27A, TGFBI, CYP4B1, KLHDC8A, EMILIN1, NMU, FXYD5, CD55, LPAR5, TM4SF1, SMIM10L2B, EMP3, GCM2, MRC2, PLAG1, MNDA, SFN, IL6, TMPRSS4,
IER5L, IGSF1, HLA-DQB1, HLA-DQA1, NCF4, MTMR11, CHPT1, C1QC, MAMLD1, SNX22, CST6, SPHK1, SERPINA1, COL1A1, ARHGAP36, IGFL2, KISS1R, CAPN3, AHNAK2, TREM1, CLEC5A, ST3GAL5, TREM2, PRR15, TIGAR,
CCL13, SFTPB, SH3BGRL3, CARNS1, TNC, SLC27A6, GALE, KRT19, HLA-DRB1, RASD1, LRRK2, COL8A2, CCL8, QPCT, LOC100132741, DUSP6, LPL, CFI, SPRY1, SUSD1, ALOX5AP, ADAMTS9, KLK7, TMSB10, CXCL16,
NCF2, PRDM1, SCEL, CD14, MALL, ATIC, TNFRSF12A, MPZL2, PRSS2, PLA2G2A, PC, TMEM163, PSD3, EPS8, HLA-DQB2, APOC1, KRT80, GGT6, BID, CDC42EP5, TESC, SYNC, PDZK1IP1, EFHD2, AGR2,
LRP4, F13A1, STMN2, CD163, TNNC2, MCUB, CSF1R, PDLIM4, MYBPC1, CKM, B3GAT1, SPP1, HLA-DPA1, PTGS2, TGFBR1, ZCCHC12, PLAU, RAB15, NMB, LY96, HLA-DRA, HS6ST2, MB, MYL1, TOP6BL,
TBC1D2, SULF2, EGFEM1P, ABCC3, GALNT7, GNA15, PNP, ALOX5, DCSTAMP, S100A6, COMP, NELL2, PROS1, SLC34A2, CEACAM6, ZMAT3, ARHGAP19, CH25H, CTXND1, CD109, FN1, CHST2, CXCL14, RYR1, LAMB3,
EVA1A, IER3, S100A4, KCNJ2, LCN2, S100A1, SLC2A14, INAVA, ITGA2, KLHL41, CTSC, TNNI2, GBP3, FCER1A, PTP4A3, SLC2A3, SPOCK1, ENTPD1, FAP, VASN, INHBB, HPGDS, CORO1C, TNFAIP6, C5AR1,
NOD1, LGALS3, FHOD1, COL3A1, MDK, PXDN, PLEKHA4, GGCT, PLTP, COL5A1, LOC100133583, AK1, NPDC1, LAMP5, PVALB, TNNT1, CDC42EP3, TIPARP, UHRF1, CITED1, NPC2, C1orf216, KL, DTX4, PCSK1N,
PALM, UPP1, LOC100507165, PDGFA, PLP2, AEBP1, GDF15, PHEX, MMP7, MAFF, LRRC75A, ACP5, CCL2, SHISA6, NR2F1-AS1, TNNI1, LOXL1, PDZRN4, ALDH1A3, TIAM1, CLDN1, S100A2, KLK10, GABBR2, TMC6,
CCL18, BHLHE40, SLN, IGFBP6, CTSS, ALOX15B, FLRT3, DPP4, SDC4, HIGD1B, DIRAS3, ACTA1, DUSP4, RXRG, IGFBP2, TUBA4A, VSIG4, GABRB2, MFAP2, RNASE6, SYTL5, FYN, C3, TPD52L1, SHROOM4,
LAMP3, KCNN4, P4HA2, COL1A2, TYROBP, PLXNC1, INHBA, APLNR, TRIM47, HLA-DRB5, NXN, SCG5, CHGA, LONRF2, CHIT1, NICOL1, CLDN10, HEY2, EPPK1, THBS2, BCL2A1, MIR31HG, COL5A2, TMT1B, IER5,
THRSP, C1QB, RMI2, SMPX, TMEM100, GJA4, GREM1, SLC22A31, TIMP1, C19orf33, APOE, CDH3, RND3, PELI1, COL15A1, XIRP2, KRT17, NPW, NNMT, HCAR3, AMIGO2, TYMS, S100A11, CRABP2, ARMCX6,
CFB, CCND1, RARRES2, FAM43A, PTH, LIPH, MVP, FAM20A, LY6E, CAMK2N1, MYH1, MARCO, SPOCK2, NRCAM, CD1A, CSRP3, ARMCX3, DUSP5, MYBPC2, CDH2, ADM, TUSC3, CSTA, SELE

Down-regulated or lower (200):
AADACP1, ABTB3, ADH1B, AGR3, AGTR1, ALDH1A1, ANGPTL1, ANO5, AOX1, ARHGAP24, ASGR1, B3GALNT1, BBOX1, BEX1, C8orf48, C8orf88, CA4, CAVIN2, CCDC110, CCDC146, CCL21, CCL28, CDH16, CHCHD10, CLCNKA,
CLCNKB, CLDN8, CLMN, CLN5, CNTN3, COL23A1, CPNE3, CPQ, CSGALNACT1, CTH, CUX2, CWH43, DACT1, DGKI, DIO1, DPP6, DPT, DPY19L2, DYNLRB2, ELMO1, ENO1-AS1, EYA2, FABP4, FAR2P2, FBXO15,
FHDC1, FHL1, FREM2, GCSHP5, GHR, GIMAP7, GJB6, GLDC, GLIS3, GLT8D2, GNAI1, GPAT3, GPM6A, GPR83, GPX3, GRAMD2A, HGD, HLF, HSD11B2, HSD17B3, HSD17B6, ID1, ID3, ID4, IFT25,
IFT70A, IFT70B, IFTAP, IGFBPL1, IGKV1OR2-108, IGKV3D-15, IGLV1-36, IMPACT, IP6K3, IPCEF1, IRS1, ITPR1, IYD, KBTBD7, KCNAB1, KIT, LIFR, LINC01003, LINGO2, LOC100128727, LOC100286909, LOC100287039, LOC100287572, LOC100287896, LOC100505584,
LOC100506966, LOC100507557, LOC100510224, LOC100996579, LOC102724927, LOC283588, LOC284244, LOC646736, LOC648556, LOC652493, LRP1B, LRP2, LRRC2, LTF, LYVE1, MAFB, MAMDC2, MAP4K3, MATN2, MMRN1, MPPED2, MT1F, MT1H, MT1M, NECTIN3,
NLRP2, NUPR1, OCA2, ODAM, OGDHL, OTOS, PAPSS2, PAX8, PBX4, PCP4, PKHD1L1, PLA2R1, PLEKHH1, PLSCR4, POLI, PRAG1, PRDM16-DT, PRKX, PRKY, PRMT3, PROM1, PRR15L, PSPH, PWWP3B, PXK,
RASSF6, RNF150, RPS4Y1, RYR2, SCARNA2, SERHL, SERTM1, SHPRH, SLC14A1, SLC1A1, SLC25A15, SLC25A33, SLC26A4, SLC26A4-AS1, SLC26A7, SLITRK5, SMAD9, SMOC2, SNHG19, SNORD116@, SORD, SOSTDC1, SOX9, SPX, SUCNR1,
TBC1D4, TBC1D8, TBX22, TCEAL2, TDRD9, TFCP2L1, TFF3, TMEM139, TMEM171, TMEM178A, TMEM220, TMEM267, TNFAIP8, TNFRSF11B, TPO, TXNL1, USP9Y, VLDLR, WASF3, WDR72, ZFPM2, ZMAT4, ZNF57, ZNF658, ZNF826P

Study: GSE3467
